Organism: Homo sapiens
Source: Enrichr library LINCS L1000 Chem Pert
Set type: genes differentially expressed after treatment with a drug or compound
Resource: https://clue.io/

Up-regulated or higher (56):
ABAT, ABCA1, ACTL7A, AOX1, AP3S2, ARFGEF1, ARHGDIA, ARID4B, ASPN, ATG9A, BTBD7, CASKIN2, CBLL1, CCDC25, CD24, CDHR1, CFH, CLEC16A, CLN3, COPS8, COX7A2, COX7C, CPA2, CRB1, CREB3L1,
DDX27, DTL, EHD1, EHD2, ERLIN1, ETF1, FMO5, FOXM1, GABBR1, IFNA2, IGF1R, IL16, INTS9, JUN, MARS1, NCR1, NOS3, NPEPL1, OASL, PKP3, RAB11B, REEP4, RPA1, RREB1, SCYL3,
SLCO5A1, SYNRG, TBC1D13, TM4SF1, WASHC3, XK

Down-regulated or lower (73):
- ABCA5 (ATP binding cassette subfamily A member 5)
- ABCF2 (ATP binding cassette subfamily F member 2)
- ACSBG1 (acyl-CoA synthetase bubblegum family member 1)
- AK2 (adenylate kinase 2)
- AKR1B1 (aldo-keto reductase family 1 member B)
- AKT1 (AKT serine/threonine kinase 1)
- ALDH7A1 (aldehyde dehydrogenase 7 family member A1)
- ALX3 (ALX homeobox 3)
- AMACR (alpha-methylacyl-CoA racemase)
- AMFR (autocrine motility factor receptor)
- ANXA11 (annexin A11)
- APBB2 (amyloid beta precursor protein binding family B member 2)
- APOBR (apolipoprotein B receptor)
- APPBP2 (amyloid beta precursor protein binding protein 2)
- ARHGAP11A (Rho GTPase activating protein 11A)
- ARHGEF4 (Rho guanine nucleotide exchange factor 4)
- ARRB2 (arrestin beta 2)
- ATG12 (autophagy related 12)
- ATP2C1 (ATPase secretory pathway Ca2+ transporting 1)
- ATXN2L (ataxin 2 like)
- BAHCC1 (BAH domain and coiled-coil containing 1)
- BCR (BCR activator of RhoGEF and GTPase)
- BHLHE40 (basic helix-loop-helix family member e40)
- BMP7 (bone morphogenetic protein 7)
- CA4 (carbonic anhydrase 4)
- CARMIL1 (capping protein regulator and myosin 1 linker 1)
- CDC40 (cell division cycle 40)
- CDKN2D (cyclin dependent kinase inhibitor 2D)
- CENPM (centromere protein M)
- CEP72 (centrosomal protein 72)
- CEP83 (centrosomal protein 83)
- CHMP1B (charged multivesicular body protein 1B)
- CHRNG (cholinergic receptor nicotinic gamma subunit)
- CLN8 (CLN8 transmembrane ER and ERGIC protein)
- CRNN (cornulin)
- CTBP2 (C-terminal binding protein 2)
- CYP2A7 (cytochrome P450 family 2 subfamily A member 7)
- DCT (dopachrome tautomerase)
- DCUN1D4 (defective in cullin neddylation 1 domain containing 4)
- DDX3X (DEAD-box helicase 3 X-linked)
- DRAM1 (DNA damage regulated autophagy modulator 1)
- EPHA2 (EPH receptor A2)
- EPHA3 (EPH receptor A3)
- FAM149B1 (family with sequence similarity 149 member B1)
- FAM153A (family with sequence similarity 153 member A)
- GNRHR (gonadotropin releasing hormone receptor)
- GPAA1 (glycosylphosphatidylinositol anchor attachment 1)
- GTF3C2 (general transcription factor IIIC subunit 2)
- GYG2 (glycogenin 2)
- H3C8 (H3 clustered histone 8)
- HCG4 (HLA complex group 4)
- HDAC6 (histone deacetylase 6)
- HFE (homeostatic iron regulator)
- HLA-DMA (major histocompatibility complex, class II, DM alpha)
- HSD17B11 (hydroxysteroid 17-beta dehydrogenase 11)
- IGF2R (insulin like growth factor 2 receptor)
- IKBKE (inhibitor of nuclear factor kappa B kinase subunit epsilon)
- IL4R (interleukin 4 receptor)
- INF2 (inverted formin 2)
- LINC01565 (long independently transcribed non-coding RNA 1565)
- LRRC15 (leucine rich repeat containing 15)
- MAMLD1 (mastermind like domain containing 1)
- MTERF3 (mitochondrial transcription termination factor 3)
- NALF1 (NALCN channel auxiliary factor 1)
- NNT (nicotinamide nucleotide transhydrogenase)
- PDGFRL (platelet derived growth factor receptor like)
- PLPP1 (phospholipid phosphatase 1)
- RUVBL1 (RuvB like AAA ATPase 1)
- SH3BP5 (SH3 domain binding protein 5)
- SMNDC1 (survival motor neuron domain containing 1)
- TNFRSF4 (TNF receptor superfamily member 4)
- ZNF83 (zinc finger protein 83)
- ZWINT (ZW10 interacting kinetochore protein)

Gene set: CPC013 A375 6H-BRD-K29622226-10.0
